CEND1
Homo sapiens, Harmonizome dataset CM4AI KOLF21J CRISPRi Gene Perturbation Atlas

cell cycle exit and neuronal differentiation 1. The protein encoded by this gene is a neuron-specific protein. The similar protein in pig enhances neuroblastoma cell differentiation in vitro and may be involved in neuronal differentiation in vivo. Multiple pseudogenes have been reported for this gene. [provided by RefSeq, Jul 2008] (NCBI Entrez Gene Database, 51286)

Set type: gene perturbation
Association: gene-gene perturbation associations by differential expression of gene A following perturbation of gene B
Measurement: gene expression by RNA-seq

Increased expression (223):
DHRS2, PPP1R3D, FMO1, GYPB, SLC22A25, PRSS51, CATIP, HES3, C1QTNF2, CDKN2B, TAS2R19, YIPF7, GMNC, SYCE3, LRRC10B, HMGCLL1, CARD9, KASH5, TTC29, P2RY8, AMTN, GNLY, CD96, NDST4, SPINK7,
ENTHD1, WIPI1, MYBPHL, NPPC, MS4A4A, FGF21, OR52H1, UCP3, PAX8, SHCBP1L, PLXNB3, MUC5B, SPINT3, TRIM73, BIRC3, NPIPA8, OR5V1, VSIR, GYPA, PTH2, PAX7, SLC15A5, OLIG2, FOLR3, SCNN1G,
ADH1A, ASPA, LRRC63, DPEP2NB, TRPC7, TMPRSS3, BDKRB1, EMILIN2, FCMR, ZNF705B, ABCA8, GATA1, VN1R5, RAG2, MINAR2, DUSP13B, SMIM45, SPAAR, SMIM35, MYMK, ARMH2, STPG3, H2BW1, LTF, SOAT2,
ROPN1, CBLN3, CD48, OR7C1, TNFRSF17, ACTRT1, KLHL35, SLCO1B3, FAM187B, HOXC9, TIPE3, TFEC, ASIC3, IL1RN, ALG10B, SAA2, GLIPR1L2, C1QL2, ARHGEF33, MIP, CST11, FAM240C, KCNC2, GNG8, TMEM31,
PRTN3, POU3F3, HIGD2B, VCAM1, GLT6D1, GLOD5, CHAT, EPN3, SLC51B, OR51Q1, CCDC166, HMGB4, MOBP, KRT13, DYTN, APBB1IP, LMOD2, TRIM55, ABTB1, ADAM8, UGT2B17, NOX1, MUC13, BTNL2, DQX1,
HSD17B13, LRTM2, SUPT20HL1, SST, LY96, TMEM132D, TMEM86A, ASGR2, POU4F1, KCNU1, ICAM2, KCNA2, RIIAD1, DSPP, NR2F2, CYP4B1, ETV2, RTP3, EYA4, PSD2, DRD2, TGM1, LGALS12, TMEM88, IL17B,
ETV3L, KLHL1, MYO16, LGALS4, NEUROD1, CLEC14A, SCARA5, ZNF597, TTC21A, SLC9C1, DNAJC25, DNAH12, HESX1, TMEM132B, NARF, NXPH4, SLCO1C1, SLC35E2B, TCAIM, FBXL12, GNRHR, EFCAB13, ACSBG1, RAB5C, PPWD1,
SUPT7L, CCDC69, SERPINB3, ACTL8, TBK1, SMC4, FANCD2, MATCAP1, MRPL40, PAG1, KCTD15, TRNT1, C1QTNF9, TMEM9, ALOX15B, BCLAF3, COG4, TMSB15A, PLEKHB2, ITGA6, PRKAA2, SLC35A2, TRIM3, SMYD2, RHOA,
ACAT2, TRA2B, HSD3B7, RASGRF1, TMEM238L, HTR4, SNX31, FLRT3, LAMA4, KCND3, SPATC1, ZNF491, SH3PXD2A, SNAP47, SH3PXD2B, NDUFA3, SPATA6L, PCDH11X, CASP8, MICALL2, TAFA5, PDGFC, RAB11B

Decreased expression (119):
- TRHR (thyrotropin releasing hormone receptor)
- GPAT3 (glycerol-3-phosphate acyltransferase 3)
- NSG2 (neuronal vesicle trafficking associated 2)
- ANPEP (alanyl aminopeptidase, membrane)
- CLTRN (collectrin, amino acid transport regulator)
- C17orf113 (chromosome 17 open reading frame 113)
- LINC02762 (long independently transcribed non-coding RNA 2762)
- IFI35 (interferon induced protein 35)
- PLD1 (phospholipase D1)
- PITX2 (paired like homeodomain 2)
- NUTM2D (NUT family member 2D)
- TMEM191C (transmembrane protein 191C)
- ZMYND15 (zinc finger MYND-type containing 15)
- MRPL53 (mitochondrial ribosomal protein L53)
- FNDC8 (fibronectin type III domain containing 8)
- ATG9B (autophagy related 9B)
- A4GALT (alpha 1,4-galactosyltransferase (P1PK blood group))
- GDNF (glial cell derived neurotrophic factor)
- OC90 (otoconin 90)
- RGPD4 (RANBP2 like and GRIP domain containing 4)
- CCDC38 (coiled-coil domain containing 38)
- FAM229A (family with sequence similarity 229 member A)
- CPB2 (carboxypeptidase B2)
- ASCL3 (achaete-scute family bHLH transcription factor 3)
- SGCG (sarcoglycan gamma)
- GPR78 (G protein-coupled receptor 78)
- VPREB3 (V-set pre-B cell surrogate light chain 3)
- FAM50B (family with sequence similarity 50 member B)
- PKHD1L1 (PKHD1 like 1)
- NR5A1 (nuclear receptor subfamily 5 group A member 1)
- GRIN3B (glutamate ionotropic receptor NMDA type subunit 3B)
- BDKRB2 (bradykinin receptor B2)
- FGR (FGR proto-oncogene, Src family tyrosine kinase)
- RIPPLY2 (ripply transcriptional repressor 2)
- FCN3 (ficolin 3)
- CLDN9 (claudin 9)
- THSD8 (thrombospondin type 1 domain containing 8)
- OR1F1 (olfactory receptor family 1 subfamily F member 1)
- MYLK2 (myosin light chain kinase 2)
- EFCAB12 (EF-hand calcium binding domain 12)
- LHCGR (luteinizing hormone/choriogonadotropin receptor)
- LRRIQ3 (leucine rich repeats and IQ motif containing 3)
- TMPPE (transmembrane protein with metallophosphoesterase domain)
- HAP1 (huntingtin associated protein 1)
- ETS2 (ETS proto-oncogene 2, transcription factor)
- BEST1 (bestrophin 1)
- PARP6 (poly(ADP-ribose) polymerase family member 6)
- GAS2 (growth arrest specific 2)
- FAM86B1 (family with sequence similarity 86 member B1 (gene/pseudogene))
- RAPGEF3 (Rap guanine nucleotide exchange factor 3)
- SGK3 (serum/glucocorticoid regulated kinase family member 3)
- TMEM64 (transmembrane protein 64)
- OBSCN (obscurin, cytoskeletal calmodulin and titin-interacting RhoGEF)
- TMEM74B (transmembrane protein 74B)
- SLC39A11 (solute carrier family 39 member 11)
- ATP6V1G2 (ATPase H+ transporting V1 subunit G2)
- MTFR1 (mitochondrial fission regulator 1)
- KLHL32 (kelch like family member 32)
- ZBTB10 (zinc finger and BTB domain containing 10)
- CALCOCO1 (calcium binding and coiled-coil domain 1)
- EXOC3L2 (exocyst complex component 3 like 2)
- CD99 (CD99 molecule (Xg blood group))
- FTCD (formimidoyltransferase cyclodeaminase)
- C9orf153 (chromosome 9 open reading frame 153)
- JAG2 (jagged canonical Notch ligand 2)
- RIF1 (replication timing regulatory factor 1)
- MAN1A1 (mannosidase alpha class 1A member 1)
- RBBP7 (RB binding protein 7, chromatin remodeling factor)
- INSIG2 (insulin induced gene 2)
- BICRA (BRD4 interacting chromatin remodeling complex associated protein)
- TMEM134 (transmembrane protein 134)
- PRICKLE1 (prickle planar cell polarity protein 1)
- SORCS1 (sortilin related VPS10 domain containing receptor 1)
- FSTL3 (follistatin like 3)
- CDH15 (cadherin 15)
- PRH1-TAS2R14 (PRH1-TAS2R14 readthrough)
- FBXL22 (F-box and leucine rich repeat protein 22)
- PCOLCE2 (procollagen C-endopeptidase enhancer 2)
- SPG7 (SPG7 matrix AAA peptidase subunit, paraplegin)
- KDM8 (lysine demethylase 8 (putative))
- CHD2 (chromodomain helicase DNA binding protein 2)
- BARX1 (BARX homeobox 1)
- CAPN3 (calpain 3)
- RAB10 (RAB10, member RAS oncogene family)
- ELF2 (E74 like ETS transcription factor 2)
- NEDD4L (NEDD4 like E3 ubiquitin protein ligase)
- PTRHD1 (peptidyl-tRNA hydrolase domain containing 1)
- IDS (iduronate 2-sulfatase)
- CFAP90 (cilia and flagella associated protein 90)
- MYOCD (myocardin)
- CRNKL1 (crooked neck pre-mRNA splicing factor 1)
- ACHE (acetylcholinesterase (Yt blood group))
- INKA1 (inka box actin regulator 1)
- TAF2 (TATA-box binding protein associated factor 2)
- TMEM68 (transmembrane protein 68)
- PBX1 (PBX homeobox 1)
- WBP1 (WW domain binding protein 1)
- ZNF513 (zinc finger protein 513)
- KRCC1 (lysine rich coiled-coil 1)
- MCM9 (minichromosome maintenance 9 homologous recombination repair factor)
- RGPD2 (RANBP2 like and GRIP domain containing 2)
- DDX55 (DEAD-box helicase 55)
- LARP7 (La ribonucleoprotein 7, transcriptional regulator)
- SNX19 (sorting nexin 19)
- GPR180 (G protein-coupled receptor 180)
- SUB1 (SUB1 regulator of transcription)
- SLC5A11 (solute carrier family 5 member 11)
- CAPN11 (calpain 11)
- SCAF1 (SR-related CTD associated factor 1)
- SSR4 (signal sequence receptor subunit 4)
- RASGEF1A (RasGEF domain family member 1A)
- LRP2 (LDL receptor related protein 2)
- TJP2 (tight junction protein 2)
- LRRC8D (leucine rich repeat containing 8 VRAC subunit D)
- PATJ (PATJ crumbs cell polarity complex component)
- RNF168 (ring finger protein 168)
- SOBP (sine oculis binding protein homolog)
- ACP6 (acid phosphatase 6, lysophosphatidic)
- PIGP (phosphatidylinositol glycan anchor biosynthesis class P)
